# BRD-K42081955

Organism: Homo sapiens
Source: Harmonizome dataset LINCS L1000 CMAP Chemical Perturbation Consensus Signatures
Set type: small molecule perturbation
Association: gene-small molecule associations by differential expression of gene following small molecule perturbation
Measurement: gene expression by L1000 assay

Increased expression (295):
GRIA2 RHOA RRN3 PAPPA2 OR6A2 RNPS1 CTAGE1 TXNRD1 ZNF34 EIF1 SH3GL2 TBX4 ZPR1 APLP2 DDAH1 ZNF174 FCHSD2 TEX15 DGKI ARHGEF12 ZNF287 ZCCHC4 ZNF180 KLF2 CNR1
GOSR1 DOCK5 H2BC12 PLEK2 CHD2 RAB7A CDCP1 TTC9 VLDLR ARCN1 ZNF468 NUDT7 MED17 PPBPP2 ZFX DMWD TAS2R1 ITGA9 BPGM GPX5 XYLT1 TTC28 ZFP30 EPS15L1 PARP8
PCNX4 YRDC KCNJ3 MARK3 BCAN NLGN1 CROCCP3 KIAA1549L SLTM PPP1R11 FUBP3 BAG5 CSF2 CD84 LIPG NFASC PPP1R12B MAPKAPK2 AHCTF1 STIM1 FXR2 TUBB6 ZSCAN32 HDAC4 GLE1
REN TPI1 ZNF510 MYBL1 BEAN1 NOVA1 CSRP1 GPM6A RAVER2 CREBBP CCDC82 TOP1 PHF8 ARF1 APPL1 GTPBP4 PRDM4 GPM6B MAP3K5 SMARCA2 BMI1 GPRC5D MGAM NPVF PLAC1
RRP12 GRIA4 APC DIO1 TATDN2 TGFA BCL2 SLC39A14 EPHA7 KLHL18 ZNF84 TFE3 PGF FAM110B GDAP2 DESI1 EEF2 PEX6 CEBPB GNE B4GALT3 CYP2A6 SLC25A6 RPAP2 ALDH8A1
MAGEC3 PLEKHA2 RRP8 DHX30 CCDC93 SEZ6L ZBTB43 UBP1 RBBP6 PROZ CA10 CNNM4 HAUS6 RAB3GAP1 ZNF702P FBXW11 ZNF574 MSN ZNF274 CNR2 SEC16A MTOR ZNF410 SNRNP200 MAGI2
ZBTB40 HNRNPU GTF2E2 ZNF117 URB2 EPB42 ACSM5 SMCHD1 FOXE1 MID2 PTBP1 ZNF227 PPP1R26 OLFML2A NMBR NAV2 TPMT NRIP3 HLA-G AFF4 ZNF23 SLC26A3 NKAPD1 PICALM C10orf88
AXIN1 COL4A1 ZNF45 CYP4A11 PGK1 LRP2 ZBTB6 CCNA2 STXBP1 TAF1A SNRK ZNF202 ZNF112 BAHCC1 M6PR ZNF529 ZRSR2 PFKP HCN4 SOX9 DIAPH3 PHLDA2 DIAPH1 TAS2R16 MTCL1
DDX27 HSPA9 SIPA1L1 GCM2 MMP8 P3H2 ITGAM ANKRD34C HLA-F ZNF250 PER3 H2AX GAN ENTR1 ESM1 GLRB ZNF492 ST8SIA1 GM2A DDX3X FXYD6 CELF3 RNF40 PPP1R14D RBM41
MGAT4C YARS1 AAR2 CMPK1 GSPT1 NARS1 PARP1 SOCS6 ZNF484 GNG11 FMOD DUSP4 PRRC2B USP7 TPSAB1 SIRT7 ST8SIA3 GMEB1 HYOU1 B3GALT1 MAP3K20 KRT37 RBL1 MC5R GABRG3
CEP97 CA2 FCGR1A RPL23AP7 ZNF197 ACTR8 RPS25 MATCAP2 SCN1A SKIC2 EIF2AK3 PARK7 KIF4A GID4 SALL1 QSOX1 ZNF257 JAK1 TTC4 FUT9 IL11 CD177 PLK4 CUTA ZNF432
EGFR KRTAP2-4 CCDC7 SRPRA TLK2 ADGRL4 DYNC1H1 KLHDC8A PVT1 ZFP37 KCNB1 RASSF1 CCDC15 TMEM115 METTL4 EIF1AX MCAM RUNX1 OR2B2 PSG9

Decreased expression (268):
PDHX, DUSP22, PRSS12, SREBF1, SEM1, FAM174B, COMMD9, LIMK2, NUP93, ZNRD2, ANKZF1, GADD45G, TMEM131L, ST20, LDB1, PECR, CYB561, OSBPL9, MXD3, TAF6L, PLA2G6, TMEM14A, MYRF, HPS5, BPHL,
PRPH2, DDIT3, RWDD2B, LAGE3, WDR41, MSC, FXYD3, MYOZ1, POLDIP2, LSM6, HADHA, NDUFC1, ASIC2, SLC35E3, BDH2, DNAL4, B4GAT1, TUBA4B, EFHC1, TJP3, TBC1D8, STON1, MRPL11, PLPPR4, CBY1,
EDN2, EML4, DBT, MTUS1, PTGIR, KIF26B, MXD4, PLD2, SEPTIN8, COA1, ZNF467, RBPJL, BCL2L10, NTS, SSH3, ARL6IP5, GAMT, C22orf31, RBX1, SKIC8, TM2D3, PAN2, AMDHD2, ARHGAP4, DNASE1L1,
PTPRU, TNNI2, CHMP6, RPS6KB2, FABP6, SPAG7, ERGIC2, CIRBP, CAMKMT, VAMP7, NBR2, NGRN, S1PR4, DHX58, EBI3, OPLAH, MYH13, AMBRA1, TMEM134, RAMP1, FGL1, PKD2L1, GRAP2, MED28, RAB21,
MYL6B, SPIDR, CLEC2B, OR51E2, ASCC1, HOXC6, ACOT8, APOBEC3F, TFDP2, STAU2, NINJ1, KRR1, POLR2H, VBP1, TRNAU1AP, CBARP, FBN1, ERAP2, GTPBP8, TMCO6, AKR1A1, CXADR, PTPRCAP, DKK2, PEX11B,
TOP6BL, PEX13, GFUS, MGMT, BBS4, AOC4P, RAB40C, PPCS, SLC35H1, IL16, TRPV4, APIP, MIS18A, EFNA3, SLC5A5, ONECUT1, SSX3, MRPS18A, MYCBP, USP9Y, MBL1P, DDR1, CBR4, GMFG, BECN1,
PREP, SEMA6B, WDTC1, PDXK, SESN1, ITGB8, STXBP6, GSDMD, GTF3C3, HMG20A, PPIC, POU2F2, PHOX2B, BMERB1, MTX2, TARBP2, FARS2, ACVR1B, ELP4, SMCO4, EIF4E2, STMN3, MEIS1, ZFHX3, HOXC4,
RSRC1, FGA, COX7A2L, PCDHB6, GP9, PCDHB12, ERBB3, NDUFB5, ZFHX2, FKBP1B, PDCD1, MOSPD3, PGRMC1, CHKB, ANXA9, ZMAT3, ZNHIT3, CD9, ANXA4, RNF13, IKBKG, LYRM9, USP39, EFNA5, MAP3K12,
ACAT2, PDIA2, NDUFS1, RARRES2, ARF5, MMP11, RNF141, PLCB2, ADAMTS13, SMAD3, DBH, CAND1, TPGS2, PCDHA5, ADGRL1, GSTA4, APH1B, CFH, DAPK1, TTLL3, CLDN11, DTNB, GADD45B, RBMX2, ALDOC,
H1-1, LZTS3, SLC12A7, CCDC40, TIMM23, PMPCB, UBL4A, DMAC2L, UBXN1, TBXAS1, RIMS3, CP, PPIEL, PKLR, RARRES1, NFYC, PCDHB13, TREH, UBE2L6, AP4M1, CNPY2, DDX50, NEK3, IDH3G, GALK1,
CHMP2B, RHO, LMX1B, MRPL57, CASP4, SLC16A8, CHPF, IRAK4, LPCAT3, MUC16, MYCNOS, CSAD, EPYC, CTDSP2, SH3TC1, CRYGC, SMPD2, APOA4
